Perturbed factor: POLR2G (DataSet_02_130)
Species: Homo sapiens
Database: KnockTF
Method: differential expression after knockdown or knockout of a transcription factor or cofactor; direction is not given

Most changed genes, in the source's order (500):
CATSPERG LARGE1 ACSM2B XDH FRY NPAS2 PIGY LSP1 SLC16A10 ECHDC2 FBN3 ZC3H12D ITIH4 SCN5A PSD3 CLMN DPY19L2 SLC6A4 SLC25A34 SCNN1D NEDD9 MTTP HSPA12A SLC6A16 AKNAD1
TBC1D10C NEURL1B KRT79 CSMD3 SULT1C4 SHD RSPH10B LOC100240735 DAB2IP RBM46 C1orf56 TNS3 JAML PAG1 FGFR1 DPYSL4 TPPP GTF2A1L IL11 SERPINE2 NHSL1 CNTNAP4 FBLN2 DISP3 GRIN3B
RDH12 NRXN2 POU2F3 CLTRN SSH3 CACNB4 CGB7 TMEM51 FLT1 NFASC LCTL SLC9A7 POU2F2 MTUS2 EPS8 FGL1 TNC SDK2 ERG ACTC1 ZNF773 TSPAN7 GNAL MTRNR2L8 ARHGAP23
MYO1A MMP23B ABCB11 TKTL2 IL33R EYS ANKRD44 RELB AADAT BMP6 PPP2R2B HEG1 ISX SCARF2 SYNGR4 MCC ITGA3 C2orf81 DMGDH NR3C2 GDAP1L1 DISP1 PLXNA2 AIM2 KCNK6
ACE2 CYP26C1 S100A2 CAMK2B FCER2 CDK3 RSPH6A GPX1 FGG ARAP2 JAG1 CCR7 KIF19 NLRC4 SLC2A9 TMEM132B NECTIN4 TMEM184A SYNPO2 HOXC5 THSD4 ZFP2 C1orf220 XKR9 MYO5B
SIPA1L2 GRIK5 KANK3 DQX1 MS4A2 PKD2 PDZK1 NRN1L KCNAB1 MYOM2 ADRA2C ITIH3 PI16 ZNF556 EPSTI1 CYP27B1 TMEM191A CTNNA2 GUCY2D JAM2 FREM1 S1PR3 B3GNT4 SYCE1L TSPAN18
SLC9A9 LOC645434 LOC613037 PLCL2 RGS18 PCDHGA1 BSN PDE4D KIF17 SH3BP4 TNS4 SUSD4 DCDC2 CDYL2 SEMA3E HAP1 ENPP1 MYH6 OCLN LPA DENND1C C12orf75 PCDHGB5 LOC100130950 BCAM
ARHGAP10 UGT2B7 ZNF709 PLA2G4C MYO15A C8G CHRD SYNE1 TBX20 FAAH DLK2 CNIH2 MUSTN1 CEACAM22P HIVEP2 SIGLEC10 GEM LINC03040 AGAP2 POLR2G NGFR RSPH10B2 RNASE4 DUOXA1 CFAP299
COL16A1 TRIM9 NINL NEURL2 ALPK3 PDE1C XIRP2 EFCAB6 ZNF488 PRAG1 PAPPA2 HYI EML5 UBTD2 SMAD1 SAMD3 FOXN3 C1QL1 LYPD4 SGCG ZNF497 CCN6 NRCAM PCDH12 ASCL2
ATP13A4 MYO10 LEKR1 CCDC81 AFAP1 RGPD8 FCGR1A DND1 TSSK6 IGLON5 HOXC4 ZNF781 PTPRN ACP3 TUBG2 MAP2 RPH3A IRAK3 TGFB2 NTSR1 TSNAXIP1 DTX4 DNAH6 NECAB1 SOX4
RAP1GAP2 VRTN MDGA2 NTRK3 MEP1B MYOM3 ATP10D RND1 CSPG4 SERINC4 ZNF793 JAKMIP3 PAQR9 SP5 MIAT FMN1 ADRA2B GPR179 PLLP TBC1D30 LOC100128164 CSGALNACT1 S100A10 SLC4A4 ATP8A1
EFCAB5 CCL27 DOP1B SLC5A5 SCNN1A ESRP1 STK32B ST6GALNAC2 PLEKHB1 THPO CLIP4 ANKRD6 TMCO4 MPIG6B KCNJ15 ASB15 SNX15 CHGB SLC5A1 GABRB1 IL12A CITED4 MYT1 CARD18 VENTXP1
BATF ABCC3 ANKAR NUAK2 SYTL4 ERMN SYN1 LAG3 LIF HSPB8 SH2B2 CACNA1F NCR3 PNPLA3 TNFSF10 LINC03124 MAPK8IP2 RRAGD AFM MMP24 RIPK3 SLC14A1 AFAP1L1 FRZB ARL4D
HRH1 KCNRG FOXD4L5 TRIM73 CLDN6 CLEC18A LPO TNFSF13 TLR1 CFAP96 ZNF467 PITX3 DOC2A PCDHGB4 ARMC2 H2BC3 C19orf38 SHC2 CSF3R SLC22A17 HOXA1 LIPA OTOF ZNF541 PLVAP
KLHDC7B CKAP4 ABCA6 DGKI ADCY1 C6orf132 ZNF578 DNAI1 TMPRSS5 GSTM5 SLC4A11 ANKRD24 CTHRC1 FOSL2 PRKD1 TANC1 FAM194C FMO5 IL6R ZNF415 RASGEF1C ST14 C5AR1 PAQR6 LIM2
DLGAP1 PIPSL FGF8 PTGIR DYRK1B CELF4 ARG1 PMFBP1 GPR174 BOLL PRRX2 FPR3 LOC284788 LOC100134368 LOC100131347 CALR3 CDADC1 ADAP2 NLRP7 S100A5 BCO2 CRLF1 PALM3 PSCA RGMB
HMX3 TDRD6 SLC26A4 ZNF836 IGFBP3 COL10A1 C10orf55 BICRA OLAH CES5A FLJ44511 SIGLEC8 CNIH3 ARHGAP39 SYT13 SYT1 TMEM40 LAMB4 JPH4 TRIM2 SLC1A2 GHR GRIA3 MIP NACAD
LRRC32 PAQR5 SYCP3 NLGN4X KCNJ16 TDRD9 SHANK1 SLC1A7 ROBO1 RTKN2 UNC5C OTOP2 MANEAL CATSPER4 PCDH18 PAX5 UGT2B15 TOX ARHGEF33 CFB MGAM H2BC14 NFKBID APOLD1 STAB1
CNGA1 SRM TAS2R41 PLPP5 FCER1G CUEDC1 MYLK DCST2 RHBDF2 CMTM7 PRR19 RGS9 PLSCR2 ABCC13 PIK3R2 PDE6G LRRC36 ARHGEF17 MUC4 CEL ITGB7 EMBP1 HMCN1 WFS1 GLB1L3
NMRAL2P FER1L6 PLAT PRSS38 VAMP5 OPRL1 NLRP12 KCND2 SAMD11 LOC401127 CDHR4 HBB TTC22 C1orf21 P4HTM SLC35F3 FOXD2 LINC02897 TSNARE1 BTNL8 G0S2 OAZ3 CLIP3 TFAP2A KLHL30
